Gene set: K562 DASATINIB 10NM 24H
Species: Homo sapiens
Database: Enrichr library Sciplex Drug Perturbation Signatures 2025
Set type: genes differentially expressed after treatment with a drug or compound
Resource: https://jaspar.elixir.no/

Up-regulated or higher (497):
ABCB10, ABCB9, ABHD3, ABHD5, ABL2, ABO, ACAD10, ACBD3, ACSF2, ACSM3, ACTR3C, ACYP2, ADAM10, ADAMTS6, ADD1, ADD2, ADNP, AFF4, AGPAT4, AHNAK, AKAP8L, AKAP9, AKR1B10, ALAS2, ALDH1A1,
ALDH1L2, ANK1, ANO10, ANXA4, AP2B1, AP3D1, APOE, ARB2A, ARFIP1, ARHGAP18, ARHGAP28, ARHGAP5, ARHGEF11, ARID1B, ARID3A, ARID4B, ARL6IP6, ARRB1, ASAH1, ASAP1, ATAD2, ATAD2B, ATG10, ATG14, ATG4A,
ATM, ATOSA, ATP11C, ATP8A2, ATXN7L1, BCAS3, BCL2L13, BICRAL, BLTP1, BLVRB, BMPR2, BSDC1, BSG, CA1, CA12, CAMKMT, CAPN7, CAPZA2, CASTOR2, CBR4, CCND3, CDC25C, CDK19, CEP89, CEPT1,
CFAP70, CGGBP1, CHD6, CHPT1, CLASP1, CLCN3, CLIC4, CLYBL, CNOT10, CNTRL, CORO1C, CPEB1, CPED1, CPOX, CPQ, CR1L, CREB1, CREBBP, CRPPA, CSNK1A1, CTBP2, CTSB, CUL5, CWC27, CYBRD1,
DCAF6, DCAF7, DCP1A, DENND1B, DENND4A, DHRS3, DHTKD1, DHX29, DLG1, DLGAP5, DMXL1, DMXL2, DNAJC6, DSCAM, DYNC2I1, EDEM3, EEF2K, EGF, EHHADH, EIF2AK1, ELF2, ELK4, ELOVL6, ENSA, EPB41,
EPC1, ERC1, ERMAP, ESPN, ESYT2, EXOC2, EXOC3L2, EXOC4, EXOC6B, EZH1, FADS2, FAM117A, FAM168A, FAM193A, FAM20B, FAXDC2, FBXL20, FBXL4, FBXO42, FER, FHIT, FLOT2, FOXK1, FOXM1, FOXO3,
FRYL, FTL, GAB3, GABPB2, GALK2, GALNT10, GALNT6, GCNT2, GDA, GLB1, GLE1, GLYAT, GOSR1, GPATCH8, GYPB, GYPE, H2AC6, H2BC15, HBA1, HBA2, HBE1, HBG1, HBG2, HBZ, HECTD4,
HELZ, HEMGN, HERC1, HERC4, HIC2, HIP1, HIRA, HMBS, HS2ST1, HSDL2, ICA1, IQGAP2, ITCH, ITGB1, JAK2, JARID2, KANK2, KAT2B, KATNAL1, KCNT2, KDM2A, KDM2B, KDM6A, KEL, KIAA0513,
KIAA1958, KIZ, KLHL21, KLHL22, KLHL32, KMT2C, KMT5B, KRCC1, KRIT1, LARP1, LASP1, LGR4, LMBRD1, LPGAT1, LRBA, LRIG2, LTBP1, MAN1A2, MAP2K2, MAP2K5, MARCHF6, MARCHF7, MARCHF8, MARK3, MBD5,
MCM3, MED13L, METTL15, MFSD2B, MICAL2, MICU1, MIGA2, MIMS2, MKLN1, MMP24OS, MOB1B, MPG, MPHOSPH9, MPPE1, MTHFR, MYL4, MYO18B, MYO1E, N4BP2L2, NBR1, NCOA1, NCOA4, NEB, NEK1, NEK7,
NIN, NOL3, NPL, NPRL3, NRDC, NSD2, NUP214, NUP98, NUSAP1, OAT, OGA, ORAI2, OS9, OSBP2, OSBPL6, OXR1, PABPC1, PARP4, PCCA, PCCB, PCDH9, PCF11, PCM1, PCMTD1, PCYOX1,
PDE3B, PDE4D, PFKFB4, PGRMC2, PHC3, PHF12, PHF21A, PHF3, PHIP, PICALM, PIGQ, PIGU, PITPNB, PLA2G12A, PLCB1, PLD3, PLEKHB2, PMEPA1, PNISR, POU6F2, PPARA, PPIG, PPM1F, PPOX, PPP1R12B,
PPP1R21, PPP6R2, PRKN, PTAR1, PTH2R, PTK2, PTPN1, QPRT, QTMAN, R3HDM2, RAB2B, RAB3IP, RAB40C, RABGAP1L, RAD21, RAD9A, RAPGEF2, RB1CC1, RBM25, RC3H1, RCC2, RCOR3, RELN, RHAG, RHCE,
RHD, RICTOR, RNF10, RNF13, RNF138, RNF215, RNF216, ROBO2, ROCK2, RPL31, RPL32, RPLP0, RPLP1, RPS12, RPS2, RPS6, RPS6KC1, RPS8, RREB1, RSF1, RSRP1, RUSF1, SATB2, SCMH1, SCN2A,
SDCCAG8, SEC24A, SEC31A, SECISBP2L, SENP1, SENP5, SENP6, SEPTIN6, SETDB1, SHLD1, SIK3, SIPA1L3, SIRT2, SLC11A2, SLC12A9, SLC22A4, SLC25A16, SLC25A21, SLC25A37, SLC27A2, SLC2A1, SLC2A13, SLC30A10, SLC30A9, SLC44A2,
SLC44A5, SLC4A1, SLC6A9, SLC7A11, SLCO1A2, SLF1, SNAP29, SNX8, SOS1, SPATS2, SPECC1, SPPL2A, SPPL3, SPTA1, SPTB, SPTLC2, SRBD1, SREBF2, SRSF11, SRSF4, SSBP3, ST3GAL2, ST3GAL5, ST8SIA6, STAM,
STAM2, STAMBP, STAT6, STAU2, STX12, STX8, STYXL1, SUMF1, SWI5, SYCP2L, TANC2, TANGO2, TANK, TAPBP, TARS1, TBC1D32, TBC1D5, TCF3, TCF7L2, TEC, TESC, TET1, TFDP2, TFR2, TLCD4,
TLK1, TLK2, TMEM131L, TMEM135, TMEM164, TMEM245, TMEM62, TMEM63B, TMOD1, TNFRSF1B, TNKS, TNRC18, TNRC6B, TP53BP2, TRA2A, TRAPPC9, TRIM24, TRIM66, TRIP12, TSLIG1, TSPAN5, TTBK2, TTC17, TUSC3, TXNDC16,
UBAP1, UBE2E1, UBE2H, UBE2R2, UBE3D, UBE4B, UBN2, UBXN7, UNK, UPF2, USP32, USP34, USP9X, VAMP2, VPS13D, VPS8, VWDE, WDR26, WDR59, WDR7, WIPF3, WNK1, WNK4, WWP2, XRN1,
YIPF4, YY1AP1, ZBTB20, ZBTB44, ZC3HAV1, ZCCHC7, ZDHHC14, ZEB2, ZER1, ZFAND3, ZFPM1, ZFYVE27, ZGRF1, ZNF148, ZNF260, ZNF273, ZNF407, ZNF429, ZNF431, ZNF609, ZNF638, ZNF83

Down-regulated or lower (500):
AAK1, ABCA7, ABHD2, ACACA, ACBD6, ACSL3, ACTN4, ADAMTS14, ADAMTS3, ADGRB3, ADGRV1, AFF1, AFG2A, AGAP1, AGAP3, AHCYL1, AHI1, AIG1, AK1, AKAP11, ALDH1A2, ANAPC1, ANGPT1, ANK3, ANKRD11,
ANKRD28, ARHGAP21, ARHGAP6, ARHGEF12, ARL15, ASPH, ATP2A2, ATP2B1, ATXN2, AVL9, BACH2, BAZ1B, BAZ2B, BCL2L1, BCR, BDP1, BLM, BMP2K, BUB1, CALR, CALU, CANX, CAP1, CAPZA1, CAPZB,
CARD11, CASS4, CBFA2T3, CCAR1, CCM2, CCNI, CCNY, CCSER2, CD2AP, CDC123, CDC42BPA, CDC45, CDH12, CDK12, CDK6, CDKAL1, CENPP, CEP350, CEP85, CEP85L, CFAP161, CFH, CFLAR, CHCHD3, CHD4,
CLASP2, CLINT1, CLNS1A, CLOCK, CMBL, CMIP, CMSS1, CNKSR3, CNOT4, CNST, COA1, COMMD10, COMT, COX8A, CPEB4, CRKL, CSNK2A2, CSTPP1, CTDSPL, DAPK1, DARS1, DDX10, DDX46, DENND1A, DHCR7,
DHX9, DIAPH1, DIAPH3, DLGAP3, DNAJC10, DNAJC11, DNMT1, DOK7, DYNC1LI2, DYRK1A, ECPAS, EHBP1, EIF2B3, EIF3A, EIF3M, EIF4B, EIF4G1, EIF4G3, ELOF1, ELOVL5, EMC3, ENO1, ENOSF1, EP300, ERBIN,
ERI1, ESRRA, ESRRB, ESYT1, EVL, EXOC6, EZH2, F2RL3, FAF1, FAM13A, FAM178B, FAM222B, FANCI, FAR1, FARS2, FBXL13, FGF13, FLNA, FNBP1, FNBP4, FNDC3A, FNDC3B, FOXJ3, FTO, G3BP1,
GAB2, GABRE, GABRG3, GALNT15, GALNT2, GAPDH, GATAD2A, GBE1, GCN1, GFOD1, GFPT1, GLUL, GMDS, GMPR, GNAQ, GNAS, GNPDA1, GSE1, GSPT1, HEATR1, HECTD1, HMBOX1, HMGB1, HNRNPLL, HNRNPR,
HNRNPU, HOMER1, HSP90AA1, HSP90AB1, HSP90B1, HSPA5, HSPA9, HSPG2, HUWE1, IARS1, IGF2BP1, IGF2BP3, IMMP2L, INTS9, IPO7, IQGAP1, ITGA5, ITPR1, JMJD1C, KANSL1, KAT6A, KAZN, KCNQ5, KIAA0319L, KIDINS220,
KIF13A, KIF2A, KIFC3, KLF6, KLHDC10, KPNB1, KRT8, LAPTM4B, LARS2, LDHA, LDLR, LIMK1, LIN28B, LMBR1, LOC112694756, LONP1, LRP12, LRP8, LRPPRC, LRRC8B, LRRFIP1, LUC7L, LUZP1, LYN, MACF1,
MAML2, MAP1B, MAP3K5, MAP4, MAPK6, MARCHF3, MAST2, MBNL1, MBNL2, MBOAT7, MCAM, MDH2, MDN1, MED15, MEF2C, MFGE8, MGA, MGAT5, MKI67, MRTFA, MSI2, MSN, MTDH, MTFR1, MTHFD1L,
MTOR, MTREX, MUSK, MYB, MYO1D, MYO3B, NAP1L1, NAP1L4, NAV1, NCALD, NCAM2, NCOA3, NCOR2, NDC1, NDUFAF2, NEDD4, NF1, NFAT5, NFATC3, NFIA, NLK, NLN, NMU, NOL10, NOL8,
NOP58, NPM1, NR2F2, NR6A1, NRIP1, NSMCE2, NUCB1, NUCKS1, NUDC, NUDCD3, NUP153, NUP155, ODF2, OLA1, OPA3, OSBPL3, OTUD4, OXNAD1, P2RX1, PA2G4, PARD6B, PARP1, PDE8A, PDIA3, PDIA6,
PDZD8, PHACTR4, PHF20, PKM, PKP4, PLAGL1, PLCL1, PLEKHA5, PLIN4, POLH, POLR1B, POM121, PPARGC1B, PPIB, PPM1E, PPP1R9B, PRAME, PRKCA, PRKCB, PRKCI, PRKDC, PRKRIP1, PROC, PRR16, PRRC2B,
PRRC2C, PSMA1, PSMD14, PSME4, PTCD3, PTGER3, PTPN7, PTPRS, PTRH2, PUM3, PUS7, QKI, R3HDM1, RAB11FIP1, RAB28, RAB3GAP2, RANBP9, RAP1A, RAP1B, RARS1, RASA2, RBL1, RBM15, RBMX, RCC1,
RCSD1, RERE, RHEB, RHOBTB3, RHOH, RIPOR3, RNASE3, RNF213, RNGTT, RPL35A, RPL37A, RRAS2, RUNX1, RUSC2, S100PBP, SACK1A, SAMD4A, SBF2, SCARB1, SCFD2, SCN9A, SEC24D, SEMA4B, SEPTIN11, SEPTIN9,
SERBP1, SERPINA2, SET, SF3B3, SFPQ, SHLD2, SINHCAF, SLC16A1, SLC20A2, SLC25A33, SLC27A5, SLC2A3, SLC30A5, SLC35D4, SLC35F2, SLC38A1, SLC39A10, SLC39A11, SLC6A6, SLC6A8, SLCO2B1, SMAP2, SMARCC1, SMG1, SMIM44,
SMYD3, SNRPD2, SON, SORBS1, SORCS1, SORT1, SOX6, SPATS2L, SPIRE1, SPRED2, SPTBN1, SRFBP1, SRMS, SRPK1, SRPK2, SRRM1, SRRM2, SRSF10, SSBP2, SSBP4, SSH2, ST6GAL1, STIL, STK24, STON2,
STRBP, STRIP2, STXBP5, SUPT3H, SUPT6H, SUSD1, TAF15, TAF1D, TAF2, TANGO6, TAOK3, TASOR2, TBC1D14, TBCE, TBL1X, TCF12, TGFB1, TGFBR3, TGOLN2, TIMP1, TMBIM6, TMEM116, TNFAIP8, TNPO1, TNPO2,
TOP1, TOR1AIP2, TOX4, TPD52L1, TPR, TPST2, TRIM27, TRIM33, TRPS1, TUBA1B, TUT4, TYW1, UBA6, UBAP2, UBE2G2, UBE2K, UBE3C, UCK2, UNC13D, UQCRH, URB1, USP24, USP37, USP6NL, VAPA,
VARS1, VCL, VEPH1, VIM, VMP1, VPS72, WAC, WDR33, WDR43, WDR44, XPO1, XPO5, YARS1, YDJC, YES1, YIF1B, YME1L1, YTHDF2, YWHAG, ZDHHC20, ZFPM2, ZMYND8, ZNF644, ZNF791, ZNF804A
